# DOHH

Organism: Homo sapiens
Source: Harmonizome dataset LINCS L1000 CMAP CRISPR Knockout Consensus Signatures
Set type: gene perturbation
Association: gene-gene associations by differential expression of gene A following perturbation of gene B
Measurement: gene expression by L1000 assay

deoxyhypusine hydroxylase/monooxygenase. This gene encodes a metalloenzyme that catalyzes the last step in the conversion of lysine to the unique amino acid hypusine in eukaryotic initiation factor 5A. The encoded protein hydroxylates deoxyhypusine to form hypusine in the mature eukaryotic initiation factor 5A protein. Alternative splicing results in multiple transcript variants.[provided by RefSeq, Feb 2009] (NCBI Entrez Gene Database, 83475)

Increased expression (250):
RPS4Y1, MAP7, TFF3, PDLIM3, ASPN, PLN, SERPINF1, DEGS1, ZBTB18, PDGFRL, TFF1, PLA2G2A, FIS1, APOD, HOXC6, LGR5, DES, MFAP5, ASRGL1, MYH11, HMGB2, ATP8A1, RAPSN, DPYSL2, FADS1,
ADH1B, SFRP4, COL10A1, GREM1, KDM5D, SRPX, RUFY3, NPM3, LONP2, GAS1, RGS5, CCL19, CILP, DHCR7, WDR7, OLFM4, NEK2, COMP, CXCL14, CLDN3, FBXO11, KIF20A, LGALS4, TMSB15A, ALDH1A1,
LSM5, PCP4, MBL2, CTBP2, INSM1, SCD, OLFM1, HMGCS1, KIF14, EPCAM, MMP3, SPARC, TUBA1A, GET1, HMGB3, CCP110, GTSE1, ENPP1, CDC20, MGP, PTP4A2, SORBS2, AGTR1, MACROD1, PRC1,
FABP1, CALD1, CEACAM5, TARDBP, PROM1, DPYSL3, PLA1A, CLEC11A, IGFBP5, FOXM1, CCL21, PLOD2, KRT20, DPT, FEN1, MB, SLC44A4, ANKRD10, UGT2B17, LXN, ECT2, FASN, ESRP1, MUC2, CALCA,
FBXO5, AEBP1, ARL6IP5, H2AX, GLB1L2, ST14, NR2F2, NINJ2, RTN3, RARRES1, RTN2, PRUNE2, TPPP3, PEX11A, ESR1, TACC3, CKS2, CDH1, CEL, DACH1, DKFZP586I1420, GNA14, ISL1, DCLK1, PDLIM5,
IARS2, KIAA0930, CHN2, LBR, TRPM4, EFNB2, SPINK4, TMEM47, REEP1, CCNF, HNRNPA3, SLC37A4, PTPRD, NVL, THBS4, CLCA1, CENPM, TOX3, PDZRN3, RBPMS, CALML4, PCLAF, MAOA, HNRNPR, CRLF1,
PCSK1, INSIG1, SMTN, MYB, GUSB, ACAT1, MCF2L, REG3A, MTARC1, CENPF, SORBS1, UGT2B15, ZC3H13, NUP85, LMNB2, BCLAF1, C1QTNF3, TNC, NAA40, AKR1B1, KCNS3, HEPH, PRMT2, TMC5, MAD2L1,
SLC27A5, EIF1AY, SCD5, MCM7, UBR7, MS4A6A, ATP2C2, PDE10A, DLGAP5, HMGB1, KIF15, CENPE, DDX39A, HELLS, CPVL, KCNE4, AGR2, SPOCK1, SELENOW, FILIP1L, SUCLG2, PCK1, VRK1, ACYP1, SYNE1,
SPA17, ARHGEF10, CDT1, FHL1, AVL9, FAM149A, VPS13A, CDCA4, KHDRBS3, RET, AGAP1, LRRC15, ACSL5, MAP3K5, C6, CYP39A1, GNG10, SEC23A, ABHD2, HADHA, TSPAN8, GINS2, PSIP1, CASP2, KCND3,
PLAT, SACS, PTPRN2, MIPEP, VDAC3, YKT6, PIMREG, PXMP2, NPY, ESRP2, GREB1, TRAPPC12, IPO13, CCNB2, TPSAB1, REG1B, CHGA, FUBP1, MSRB2, PHF1, FANCI, LAMP5, SKP2, GRHL2, POLE

Decreased expression (249):
KRT14, KRT17, KRT5, XIC, S100A2, CSTA, KRT6A, KRT16, CSRP3, DNAJA3, CA2, MT1F, IFI27, EIF5, DEFB1, STC2, MT1X, SSBP2, MT1G, ASNS, SLPI, MT1HL1, MT1H, TACSTD2, RNF167,
GJA1, MT2A, KRT13, PHLDA1, MT1E, PI3, SPRR3, PLBD1, CXCL13, TNFSF10, RGCC, S100A9, CHAC1, SLC2A1, H2AC6, ANXA1, SERPINB2, AQP3, CYP4B1, RELB, S100A7, SPRR1B, SPRR2B, LGALS3, KRT6B,
BPGM, DKK1, KRT7, ID3, PSMF1, ID1, SPRR1A, KRT15, PEA15, GBP2, TRIM29, BCAT1, AIM2, MXI1, MET, WARS1, TNFAIP2, S100A8, SIRT3, NIBAN1, CX3CL1, ADIRF, KRT18, DNAJB9, SH3GLB1,
PPP1R3C, LY6D, UBE2H, SLC16A1, SERPINI1, LYPD3, ATF3, SARS1, RHCG, RASGRP1, TM4SF1, IFRD1, BCL3, CNOT4, IL1RN, MAGEA3, TAGLN2, LAMP3, BTG3, UCHL1, TPM4, SAMD9, SDC4, S100P, KRT81,
UPP1, ALAS2, POLDIP2, PSAT1, SFN, GBP1, ID4, H2BC5, MCL1, GRB7, NCF2, VSNL1, AKR1B10, CD59, CAV2, IRF1, AVPI1, MNAT1, FOSL2, CXCL10, KYNU, ATF4, GNLY, ALOX5, POU2AF1,
PRF1, SERPINB5, CDKN1A, EGFL6, ABHD4, ATP6V1D, CTSB, HK2, MAL, LHFPL2, SIK1, RAP1B, GABRP, ALDH5A1, MAMLD1, SLC4A1, MME, SLC6A8, KRT23, IL2RB, ELL2, ENTPD1, EGR1, WDR41, DSG3,
TP63, EZR, HEY1, PRSS21, RRAS2, RTP4, TRIB3, LYPD1, FEZ1, CRCT1, DUSP5, CHST15, CCL4, MARCHF8, GPM6B, HS2ST1, ABHD5, CXCL8, ARHGEF3, ANXA2P2, NLRP2, RBMS1, FOXC1, CD40, TMEM45A,
DHRS2, HMOX1, HBP1, PEG10, CTTN, PDZK1IP1, LRRC8D, GPRC5A, EIF2S3, SERPINB1, USP15, SMAD3, CXCR4, JUNB, MT1M, ISG20, OPTN, KLF7, IFIT3, APOBEC3A, NFKBIA, SLC3A2, CA12, G0S2, ADM,
KPNA4, TUFT1, XPO7, UBASH3A, ETHE1, DUSP11, LAMB3, PPP1R11, FZD6, FKBP1A, ITGA3, MAX, PMAIP1, CHI3L1, EIF2S2, EPB42, ABCG1, PLAU, ATP6V1C1, SLC35G2, P3H2, FXYD3, PLCB1, ERAP1, OAS2,
IL15RA, DDIT3, SPATS2L, SULT1C2, PDLIM1, YIPF6, ALOX5AP, MARF1, BAMBI, SPOCK2, SERPINE1, PDZD2, VAMP8, PENK, PKP1, TOX, DNAJC6, IFI44L, SQSTM1, INA, RANBP9, KRT1, AQP1, HSPA1A

Link: https://ncbi.nlm.nih.gov/gene/83475
